# SHMT1

Organism: Homo sapiens
Source: CM4AI KOLF21J CRISPRi Gene Perturbation Atlas, Harmonizome

Up-regulated genes (264):
CCDC136, SHISA3, GJD2, GBX2, LAMB4, PPM1M, MRPL18, SQOR, TMEM45B, FBXO40, AIP, TAS2R10, POLR3C, WEE2, TM6SF1, OR56A1, SETSIP, PNMA8A, ZFHX2, ATP1A4, GPR75, MOV10L1, GCGR, CCDC78, RXRB,
CD177, H1-8, AMDHD1, IL18R1, C5AR1, CD300LG, C4orf50, TBX10, FOXA1, ADIRF, TMED2, GCOM1, ADGRD1, BOLA2B, ZPBP, SLC25A45, IL5RA, TM4SF20, ARV1, TMEM236, MISP, KCNJ8, MOG, IL17D, PBX2,
CCDC9B, FGF7, SSTR1, SPAAR, SIX1, CFAP45, PSMA8, HKDC1, SLC22A7, TMEM235, CCDC170, RGS4, TEX35, CYP1A1, YIPF7, ALDH8A1, FYTTD1, TMEM221, HOXC13, HNRNPA1L2, NKPD1, SPINK2, ZAR1L, AMH, FCSK,
KLHL6, LOC124902436, CFAP46, B3GALT2, TEX38, ATP7A, DUSP2, OR1C1, SOX30, LRRC24, BTN1A1, SPACA5, ATXN7, HNF1B, NTSR2, TXLNB, PCDHGC3, PLGLB2, APEH, YY2, VPREB3, UTP18, SIRPD, FOXN4, ZNF703,
SH3BP4, TBC1D12, ALX1, UGT3A2, SLITRK1, ASIC4, STXBP5, ING1, GPRC5D, ALDH1B1, PDK4, FUT5, NR0B1, HTRA4, IL6R, GPR21, FOXP4, SERPINC1, LDB2, SNCB, AKR7L, ZNF750, CTXN2, ZNF461, H2BW2,
CHRND, PRCC, LPXN, ARR3, CCL27, GDF3, FAM90A26, KISS1, GDPD4, NHLH1, CFAP100, SPATA9, LEP, RMDN3, TMEM265, IDO2, MTREX, ERAS, FRMD5, NPIPA8, AANAT, POSTN, UGT1A8, MC1R, TMEM132E,
GLIPR1L1, PRM1, AWAT1, UTS2, CPB1, SULT1C4, IL32, PCDHGA3, ZNF831, ZPLD1, CLHC1, FADS6, PLA2G10, VAMP3, PCDHB10, TMEM61, PTGR3, CNTN6, GFI1B, ZNF84, GPRASP3, MUSTN1, CDH26, TNRC18, NAPSA,
USP8, ANKS4B, TTC12, SLC22A10, KHDC1L, IFITM5, TEKT2, LHCGR, PPDPFL, PTGES3, TRIM73, GPR132, EDN1, LCN12, RIPPLY2, CIMIP4, METTL2B, SGCD, PDE1B, PLAAT4, GARIN6, CXCL14, NPIPA3, HS3ST6, TMEM215,
ACOT1, PNOC, SYNDIG1L, NHERF1, CEMP1, VSX1, PRELP, FAM186A, SMYD1, PNLDC1, ANXA6, ATOH1, MEIOB, RAX, CX3CR1, TEKTL1, FBF1, ATOH8, C20orf204, DGCR6L, WDR46, LTB, CNTNAP3B, MTX2, CD33,
MLN, CXCL1, POPDC2, SLC22A16, CD6, GJA9, OTUD6A, OR2AG2, ZNF14, GATA1, SYCP2, ENTPD2, SPAG1, ZNF436, SLC22A6, TMEM86A, PXT1, IL21R, PSMD10, BMP8A, ETV7, TEX29, ATOH7, FARSB, SPAG9,
PIGC, PIERCE1, EPPIN, NT5C1B, CEACAM21, LPAR5, CSF3R, SLCO5A1, KRTAP13-4, DAZAP1, GIPC3, C19orf67, HGF, SLC36A2
